Organism: Mus musculus
Source: Enrichr library RNAseq Automatic GEO Signatures Mouse
Set type: genes differentially expressed between conditions of a GEO RNA-seq study

Up-regulated or higher (250):
Adrb2, Alx3, Ndrg1, Usp2, Cbx8, Nipal3, Pim1, Utp14b, Ppp1r3c, Slc2a13, Nr4a2, Gm45140, Rasl10b, Mxd1, Lrrc17, Mcam, Has2, Gem, Chrm2, Enpp6, Apbb1, Tspan11, Sox4, Htra1, St6gal1,
Fos, Cd24a, Nap1l5, Gadd45a, Tpcn2, Sik1, Aagab, Rhpn2, C1ql3, C1qtnf1, Pex11g, Rftn2, Slc1a3, Gxylt2, Tmem140, Calcoco1, Rassf2, AIM1, Ccn5, Sesn1, Rasl11b, Ptn, Nod1, Plpp3, Kcnj2,
Eya1, Acbd4, Ston2, Dnajc12, Syt13, Mn1, Pdk2, Il6, Rftn1, Bsdc1, Letm2, Fam20a, Cables1, Arl4d, Fam13a, Irak3, Fosl2, Ap4m1, Xylt1, Rnf122, Gramd2b, Adamts16, Nfkbiz, Ksr1, Spon2,
Tamalin, Adamts1, Phex, Fam131a, Nudt4, Nedd9, Rab3il1, Mturn, Sgk1, Get1, Plau, Il1rl1, C1qtnf3, Arrdc3, Fam107b, Efna1, Pgpep1, Abtb1, Kcnk10, Gng4, Tsc22d3, Wnt4, Tmem100, Fbxo32, Zhx2,
C2cd4c, Stac2, Dkk2, Synpo, Limch1, Hdac4, Slc43a2, Tmie, Col13a1, Mospd1, Trib2, Ehf, Slc25a45, Map2k6, Fbxo31, Fbxl8, S1pr1, Coq8a, Efna4, Glis1, Plcd3, Mxi1, Dhrs3, Ano1, Krt80,
Slc67a2, Bckdha, Zfp949, Crem, Hbp1, Dlg2, Btbd17, Fam167a, Ranbp3l, Crispld2, Rras2, Tnfsf11, Gm42957, Tgfb2, Tnfaip6, Ncald, C130050O18Rik, Tgfa, Rab17, Gm20517, Mdfic2, Rhou, Retreg1, Auh, Chst12,
Plekha5, Shc2, Mrgprf, Cdkn1b, Krt33b, Avpi1, Igf1, Selenbp1, Maf, Acsl3, Nr4a1, Sox9, Lpcat2, Ackr3, Ip6k3, Zrsr2-ps1, Prex1, Kcne4, Pde4d, Trp53inp1, Gja1, Rnase4, Lrrn4cl, Inhbb, Prss35,
Zfp874b, Hlf, Jdp2, B3gnt4, Tmco6, Kdr, Hs3st1, Medag, Kremen1, Arl4c, Wdr45, Nefl, Snai1, Chst8, Cebpd, Kcnmb4, Mcf2l, Kctd7, Gpsm1, Hhipl1, Vps37b, Pdzrn3, Tmt1a, Grhl3, Pde3b,
Wnt7b, 5330438D12Rik, Mtcl1, Tubb2b, Tgfbi, Gpd2, Pgam1-ps2, Ttyh2, Slc6a17, Ypel1, Dusp1, Gprc5c, Jund, Wfdc1, Zfp503, Ndrg4, Col11a2, Exd1, Tcp11l2, Bmf, AU021092, Nfil3, Pde4b, Krt31, Ypel3,
Tnfrsf9, Gas1, Klc4, Dedd2, Zfyve1, Nrp1, Trp53inp2, Ptgfr, Nr4a3, Hsd3b7, Cxcl1, Got1, Cebpb, Lysmd1, Rgs2, Pid1, N4bp2l1, Scg2, Hgf, Vdr, Klhl26, Adgrd1, Per1, AI464131, Slc35d1

Down-regulated or lower (250):
Nr2f2, Adgrl2, Ccl2, Tnfaip3, Spry1, Cd200, Slc16a1, Slc7a14, Klf10, Srf, Shisa2, Mat2a, Ptx3, Hs6st1, Bmp2, Coro1c, Chst2, Ptprj, Per2, Bmp4, Il12rb1, Rai14, Tmem200b, Lmcd1, Prmt6,
Ccdc86, Cx3cl1, Trim8, Smad7, Mars2, Slc6a6, Cdk5r1, Lvrn, Esm1, Rrs1, Lfng, Fjx1, Myc, Arc, Eme2, Nfkbie, Ptpn9, Afg2a, Mphosph10, Serpina3g, Egr2, Ccnd1, Vasn, Tiam2, Sema7a, Trmt61a,
Eif1a, Spry2, GM9747, Ammecr1, Abhd17c, Abi2, Gm31520, Ifitm10, Nmd3, Gcnt1, Rarb, Pdgfa, Spred1, Zcchc2, Gcnt4, Rspo3, Rara, Zfp36l2, Rin1, Cdr2, Tmem268, Smad9, Dusp5, Fzd8, Ube2f,
Cachd1, Rpl17-ps8, Fhdc1, Serpine1, Bid, Gm26920, Socs5, Snai2, Ap5b1, Sinhcaf, Apln, Rasl11a, Slc25a13, Irgm1, Fosl1, Gemin4, Il17rd, Rassf3, Rgs3, Mecom, Cdc42ep1, Dkc1, Atoh8, Dusp7, Socs1,
Cobll1, Ifi211, Npcd, Prkg2, Gm6863, Slc1a4, Tjp2, Dlx2, Slc38a11, Efnb1, Glt28d2, Ahr, Swap70, Gca, Eps8, Klhdc8a, Dot1l, Chst11, Tbx2, Etv5, Vgll3, Plk3, Slc25a37, Tlcd3a, Hoxc12,
Ch25h, Lurap1l, Csf1, Irf5, Hoxc13, Gm11953, Pdp1, Wdr43, Tnfrsf12a, Ccn1, Ccn2, Dlk2, Etv4, Phc2, Hipk2, Slc39a14, Wdr12, Chsy1, Fzd5, Kbtbd11, Tbc1d12, Bcl11b, Polr1b, Klf5, Cemip2,
Nuak1, Chst15, Mgat5, Fam43a, Enc1, Hmga2, Ier2, Kctd12, Ubash3b, Dlx5, Ifi204, Pprc1, Gm10297, Tgtp2, Irx1, Pdlim5, Ism1, Lins1, Zfp719, Ndnf, Lbh, Adra1d, Cyp26b1, Stc2, Rufy3,
Rnf150, Sp7, Baz1a, Tbc1d4, Foxo1, Ado, Ccr5, F3, Gpr176, Tsr1, Polr1g, En1, Polr3e, Bcl2, St6galnac4, Kansl2-ps, Rffl, Mical2, Cacna1h, Dipk2a, Nrbf2, Id1, Btla, Arrdc4, Bcar3,
Spry4, Epha2, Lgalsl, Irs1, Serpina3f, Hdac9, Tmem229b, Gsdme, Polr3g, Rflnb, Tle3, Pcdh10, Egr1, 2310022B05Rik, Ell2, Hey1, Foxc1, Bahcc1, Gm5884, Hivep3, Synj2, Dusp6, Hk2, Ifngr2, Fgd6,
Aen, Thbs1, Erf, Gask1b, Slc35g1, Frmd4a, Shmt1, Fzd7, Pawr, Rcor2, Tfrc, Hunk, Kif26b, Cavin4, Dusp4, Id2, Fhod1, Klf4, BC030336, Lhfpl2, Cyth3, Hps3, Id3, Cxcl12

Set: Vehicle Pth Ykl-05-093 Ocy454 GSE76932 2
Study: GSE76932
